Gene set: Gallic acid_BT-474
Species: Homo sapiens
Database: Harmonizome dataset Tahoe Therapeutics Tahoe 100M Perturbation Atlas
Description: Gallic acid perturbation in BT-474 cell line (Tahoe Therapeutics)
Set type: drug perturbation
Association: gene-drug perturbation associations by differential expression of gene following drug perturbation
Measurement: gene expression by RNA-seq

Increased expression (100):
- ACTG1 (actin gamma 1)
- AHNAK (AHNAK nucleoprotein)
- PARP14 (poly(ADP-ribose) polymerase family member 14)
- VMP1 (vacuole membrane protein 1)
- RPL23 (ribosomal protein L23)
- ENO1 (enolase 1)
- STAT1 (signal transducer and activator of transcription 1)
- FNDC3A (fibronectin type III domain containing 3A)
- CDK12 (cyclin dependent kinase 12)
- ANKRD36C (ankyrin repeat domain 36C)
- LIMCH1 (LIM and calponin homology domains 1)
- SRCIN1 (SRC kinase signaling inhibitor 1)
- RARRES1 (retinoic acid receptor responder 1)
- DUSP16 (dual specificity phosphatase 16)
- ITGA3 (integrin subunit alpha 3)
- VCP (valosin containing protein)
- FTH1 (ferritin heavy chain 1)
- NTN4 (netrin 4)
- NRIP1 (nuclear receptor interacting protein 1)
- MCL1 (MCL1 apoptosis regulator, BCL2 family member)
- NEDD4L (NEDD4 like E3 ubiquitin protein ligase)
- HSP90AB1 (heat shock protein 90 alpha family class B member 1)
- BZW1 (basic leucine zipper and W2 domains 1)
- HSPA8 (heat shock protein family A (Hsp70) member 8)
- SP100 (SP100 nuclear body protein)
- ANXA2 (annexin A2)
- ZNFX1 (zinc finger NFX1-type containing 1)
- THSD4 (thrombospondin type 1 domain containing 4)
- DNAJC5 (DnaJ heat shock protein family (Hsp40) member C5)
- ASPH (aspartate beta-hydroxylase)
- ADAR (adenosine deaminase RNA specific)
- PGK1 (phosphoglycerate kinase 1)
- SMYD3 (SET and MYND domain containing 3)
- EIF4G2 (eukaryotic translation initiation factor 4 gamma 2)
- MYL6 (myosin light chain 6)
- RIMS2 (regulating synaptic membrane exocytosis 2)
- MLPH (melanophilin)
- ST3GAL1 (ST3 beta-galactoside alpha-2,3-sialyltransferase 1)
- MYOF (myoferlin)
- IFI6 (interferon alpha inducible protein 6)
- CEP250 (centrosomal protein 250)
- DSPP (dentin sialophosphoprotein)
- SLC7A2 (solute carrier family 7 member 2)
- ATP1A4 (ATPase Na+/K+ transporting subunit alpha 4)
- APP (amyloid beta precursor protein)
- NPM1 (nucleophosmin 1)
- SGMS1 (sphingomyelin synthase 1)
- YWHAZ (tyrosine 3-monooxygenase/tryptophan 5-monooxygenase activation protein zeta)
- DOCK5 (dedicator of cytokinesis 5)
- AHR (aryl hydrocarbon receptor)
- DIAPH1 (diaphanous related formin 1)
- RNF213 (ring finger protein 213)
- NEBL (nebulette)
- TPM3 (tropomyosin 3)
- YAP1 (Yes1 associated transcriptional regulator)
- SERINC3 (serine incorporator 3)
- UBR4 (ubiquitin protein ligase E3 component n-recognin 4)
- SET (SET nuclear proto-oncogene)
- NIBAN2 (niban apoptosis regulator 2)
- HSPA9 (heat shock protein family A (Hsp70) member 9)
- EEF2 (eukaryotic translation elongation factor 2)
- CSDE1 (cold shock domain containing E1)
- CCT6A (chaperonin containing TCP1 subunit 6A)
- KIF1A (kinesin family member 1A)
- DYNC1H1 (dynein cytoplasmic 1 heavy chain 1)
- CANX (calnexin)
- KRT7 (keratin 7)
- POTEF (POTE ankyrin domain family member F)
- SRRM2 (serine/arginine repetitive matrix 2)
- ASAP1 (ArfGAP with SH3 domain, ankyrin repeat and PH domain 1)
- SYTL2 (synaptotagmin like 2)
- ZHX2 (zinc fingers and homeoboxes 2)
- DUSP4 (dual specificity phosphatase 4)
- PAWR (pro-apoptotic WT1 regulator)
- HNRNPU (heterogeneous nuclear ribonucleoprotein U)
- KRT8 (keratin 8)
- EIF2AK2 (eukaryotic translation initiation factor 2 alpha kinase 2)
- NRP1 (neuropilin 1)
- ARHGAP35 (Rho GTPase activating protein 35)
- ATXN1 (ataxin 1)
- ENAH (ENAH actin regulator)
- INSR (insulin receptor)
- MYH9 (myosin heavy chain 9)
- ADGRG6 (adhesion G protein-coupled receptor G6)
- IQGAP1 (IQ motif containing GTPase activating protein 1)
- LHFPL2 (LHFPL tetraspan subfamily member 2)
- APLP2 (amyloid beta precursor like protein 2)
- PLSCR1 (phospholipid scramblase 1)
- EPAS1 (endothelial PAS domain protein 1)
- HSPA5 (heat shock protein family A (Hsp70) member 5)
- ALCAM (activated leukocyte cell adhesion molecule)
- EIF4A2 (eukaryotic translation initiation factor 4A2)
- KRT18 (keratin 18)
- EFNA5 (ephrin A5)
- MYO1D (myosin ID)
- FBXW11 (F-box and WD repeat domain containing 11)
- FAM219A (family with sequence similarity 219 member A)
- LDHA (lactate dehydrogenase A)
- GSK3B (glycogen synthase kinase 3 beta)
- RPL3 (ribosomal protein L3)

Decreased expression (100):
HMGCS1, NDRG1, SERPINA3, IGFBP5, GRB7, TRPC4AP, MT2A, GRB10, PBX1, DTNA, NAALADL2, FASN, LUC7L3, HNRNPA2B1, SHANK2, PTPRN2, NUCKS1, ZMYND8, TMEM123, ASPM, TMEM41B, CCSER1, ZFAND3, VIPR2, SLMAP,
RNF19A, INPP4B, GNAS, KAZN, KMT2E, CCNL1, RAB22A, BCAS1, SEC24A, SBF2, SEPTIN11, NDUFV2, TMEM165, S100A8, DHFR, TMSB10, G2E3, SCD, LMNA, KIF16B, FADS2, ZNF292, NAMPT, ELOVL5, AP2B1,
NCAM2, MARK2, RAB6A, GOLGA4, GAPDH, MSMO1, KDM5B, ARL6IP1, LRP1B, CBFA2T2, AUTS2, AHCTF1, ITCH, SCFD1, PTMA, MIDN, CCNI, SMC4, ERBB2, RPS6, MLLT6, TAPBP, ANLN, LMAN1, TCEA2,
RAB7A, WSB1, PIAS2, MUC6, PLSCR2, WWOX, EXOC4, PRR11, TUBA1B, RPS24, FXR1, ZFP36L1, PTPRK, CCNK, SETD5, HIF1A, POLD3, WASF2, TRA2B, ERBB4, RNASE1, RAB2A, TENM4, GPRC5A, FTL
